Organism: Homo sapiens
Source: Harmonizome dataset Carcinogenome Chemical Perturbation Carcinogenicity Signatures
Set type: small molecule perturbation
Association: gene-small molecule perturbation associations by differential expression of gene following small molecule perturbation
Measurement: gene expression by L1000 assay

Increased expression (47):
- MYLK (myosin light chain kinase)
- GPER1 (G protein-coupled estrogen receptor 1)
- HLA-DMA (major histocompatibility complex, class II, DM alpha)
- ADRB2 (adrenoceptor beta 2)
- E2F2 (E2F transcription factor 2)
- LCN2 (lipocalin 2)
- CCL2 (C-C motif chemokine ligand 2)
- CHMP6 (charged multivesicular body protein 6)
- LOC122526780 (uncharacterized LOC122526780)
- HERC6 (HECT and RLD domain containing E3 ubiquitin protein ligase family member 6)
- LYN (LYN proto-oncogene, Src family tyrosine kinase)
- CCNA1 (cyclin A1)
- EAPP (E2F associated phosphoprotein)
- PFKL (phosphofructokinase, liver type)
- CLPX (caseinolytic mitochondrial matrix peptidase chaperone subunit X)
- NR1H2 (nuclear receptor subfamily 1 group H member 2)
- SMARCD2 (SWI/SNF related BAF chromatin remodeling complex subunit D2)
- DCUN1D4 (defective in cullin neddylation 1 domain containing 4)
- PEX11A (peroxisomal biogenesis factor 11 alpha)
- SLC75A1 (solute carrier family 75 member 1)
- CDK6 (cyclin dependent kinase 6)
- PWP2 (PWP2 small subunit processome component)
- RRS1 (regulator of ribosome synthesis 1)
- CNN1 (calponin 1)
- BAX (BCL2 associated X, apoptosis regulator)
- PAXIP1 (PAX interacting protein 1)
- CCNF (cyclin F)
- HLA-DRA (major histocompatibility complex, class II, DR alpha)
- NFATC4 (nuclear factor of activated T cells 4)
- FKBP14 (FKBP prolyl isomerase 14)
- EGF (epidermal growth factor)
- POLD1 (DNA polymerase delta 1, catalytic subunit)
- GSTZ1 (glutathione S-transferase zeta 1)
- RRAGA (Ras related GTP binding A)
- EIF3B (eukaryotic translation initiation factor 3 subunit B)
- FOXO4 (forkhead box O4)
- ACOX2 (acyl-CoA oxidase 2)
- LRP10 (LDL receptor related protein 10)
- JADE2 (jade family PHD finger 2)
- RPS6KA1 (ribosomal protein S6 kinase A1)
- MAPKAPK5 (MAPK activated protein kinase 5)
- TCFL5 (transcription factor like 5)
- CARMIL1 (capping protein regulator and myosin 1 linker 1)
- XK (X-linked Kx blood group antigen, Kell and VPS13A binding protein)
- NACC2 (NACC family member 2)
- MDN1 (midasin AAA ATPase 1)
- IDH2 (isocitrate dehydrogenase (NADP(+)) 2)

Decreased expression (30):
RAI14, KDM3A, PKIG, CDKN1B, TRIB3, GNAS, TP53BP2, IARS2, CCDC86, ADI1, HERPUD1, ST6GALNAC2, VAT1, CCNB2, COG7, HMGCS1, PRKCQ, CRK, CCNB1, G3BP1, OXA1L, DDIT4, CCP110, TCEAL4, NECAP2,
RND3, CCT5, MNT, PSMC4, TRIM8

Gene set: CRCGN013_HEPG2_24H:P24
2,4-dinitrotoluene 1.24 um perturbation at 24 h in HEPG2 (Carcinogenome)
